Organism: Homo sapiens
Source: Enrichr library LINCS L1000 Chem Pert
Set type: genes differentially expressed after treatment with a drug or compound
Resource: https://clue.io/

Up-regulated or higher (220):
CA2, CEP70, RGS16, SIK1, VSIG4, CD163, CTSC, CFLAR, TGFB1, GPC4, CPM, TRIM2, H2BC5, HCLS1, P2RX5, PCOLCE, BHLHE40, CTSK, EPHX1, TSPAN13, EGR1, ST18, PBLD, EPAS1, ISYNA1,
PTGER4, IL13RA2, PCSK1, STC1, VSNL1, FOXF2, DYNC1I1, LAMP2, FLT1, GUSBP3, TREM2, CXADR, PPFIBP1, CPB1, TMEM45A, SULF1, MAGI2, ID1, CXCL9, F13A1, WIF1, PAX6, IDS, SPDEF, GPR37,
SCGB2A1, GUCY1A1, NR4A2, ACKR3, RGS1, COL6A1, ANO1, RARRES2, FEZ1, CPE, PLTP, ANGPTL2, KCNJ2, ENPP2, ADIRF, PRKCQ, EPCAM, IRF6, COLEC12, ABCG1, LAPTM5, CD4, COL3A1, TOX, CD84,
SLC15A3, PLVAP, SERPINA3, DHRS3, NMU, NCF2, MAP7, MDFIC, PERP, BLNK, COL6A2, COL18A1, CFD, SLC6A8, RAB31, BTG2, CHST1, FMO2, P2RY13, F11R, COL6A3, SLC35A3, FRZB, SPRY1, FCGR1BP,
HLA-DQA1, ADCY1, SPARCL1, SDC1, CXCL10, TIMP3, MMP9, FOS, NEBL, TCTN1, ARHGAP25, PRF1, TMEM158, CYB561, ITFG1, TIAM1, C1QB, NTS, CADM1, SERPINA5, FRY, TYROBP, SCG2, SERPING1, DENND1B,
RGS5, PCOLCE2, ITM2A, COL5A2, ITGA4, AKR1C3, PRSS21, HES1, DKK3, COL1A2, RPL31, CYP2J2, PRKAR2B, FOLR1, LYZ, SCG5, APOE, COL10A1, CASP10, MN1, SERPINA1, COXFA4L2, MAN1A1, HSD11B1, EXPH5,
ADD3, A2M, TPSAB1, JAG1, PLPPR4, RBP4, H1-2, DPT, FST, RGCC, SYBU, CD74, FGFR3, ASPN, SPON2, CCL8, TWIST1, BMP4, ADH1B, CSTA, SERPINF1, FCER1G, FXYD3, PTPRC, BCL11A,
PPT1, MSR1, PDGFRA, CTSS, C1QA, ALDH3A2, S100A8, AREG, GPNMB, AQP1, CSF1R, PCLO, PODXL, CXCR4, ATF3, ALDH5A1, IGSF6, IFITM1, H2BC21, CHI3L1, FOSB, SCGB1A1, COL11A1, FPR3, YIPF3,
FABP4, RNASE1, OSBPL10, TPSB2, CDH11, SNX10, LAMP3, ADGRF5, EGFL6, ZNF264, APOC1, H2BC4, LTBP1, CD302, HTRA1, ARHGAP32, OGFOD3, SELENOP, GPM6A, SFTPA2

Down-regulated or lower (76):
EIF4E, CKS2, IDI1, MELK, TNS1, ARPC5L, SLC16A3, AURKA, MET, CENPA, MARCKS, CDC25A, SPINK1, SETD5, GRSF1, PDS5A, AMD1, TNC, PAX8, PSMG1, SPTLC2, KCNJ16, PCNA, CBR3, IGFBP4,
CDC25B, USP1, DNAJB1, NXN, IGF1R, RCHY1, CRISPLD2, HOXC6, HOXA5, SYNCRIP, HMGCS1, FZD7, TIMM9, CRYAB, SCAND1, POLE2, PLK1, SLC25A37, DKK1, WDR6, ADGRG2, ACSL1, CYP1B1, UBE2S, CDC20,
TBL1X, LXN, XBP1, KRT10, TUBB4B, FHL2, CTBP2, TPM1, TRAPPC3, KRT7, SLC7A1, H2AX, ATP1B1, ZNF185, HSPA8, TBC1D4, SACS, TUBB3, CCNA2, MYBPC1, ABL1, TSPYL5, PFKP, HOXA10, USP22,
UTP3

Set: LJP006 HA1E 24H-CGP-60474-0.04
